BC-76-HY47_0.01uM
Homo sapiens, Harmonizome dataset NIBR DRUG-seq U2OS MoA Box Gene Expression Profiles

Dose=0.01uM, Nvp-aew541, IGF1R inhibitor;MTH1 inhibitor targeting IGF1R, NUDT1 (Novartis, 11476171)

Link: https://pubchem.ncbi.nlm.nih.gov/compound/11476171
Set type: drug perturbation
Association: gene-drug perturbation associations by differential expression of gene following drug perturbation
Measurement: gene expression by RNA-seq

Increased expression (7):
APRT, NME1, LSM7, COX7C, RPL23, TUBA1B, DDTL
